Organism: Homo sapiens
Source: Harmonizome dataset LINCS L1000 CMAP Signatures of Differentially Expressed Genes for Small Molecules
Set type: small molecule perturbation
Association: gene-small molecule associations by differential expression of gene following small molecule perturbation
Measurement: gene expression by L1000 assay

Increased expression (49):
- S100P (S100 calcium binding protein P)
- EGR1 (early growth response 1)
- SYBU (syntabulin)
- NAV3 (neuron navigator 3)
- FOSL2 (FOS like 2, AP-1 transcription factor subunit)
- DEFB1 (defensin beta 1)
- USP6NL (USP6 N-terminal like)
- RAB31 (RAB31, member RAS oncogene family)
- ELANE (elastase, neutrophil expressed)
- HOXB6 (homeobox B6)
- MBNL2 (muscleblind like splicing regulator 2)
- RGS13 (regulator of G protein signaling 13)
- ALDH1A1 (aldehyde dehydrogenase 1 family member A1)
- ASNS (asparagine synthetase (glutamine-hydrolyzing))
- BEX1 (brain expressed X-linked 1)
- GRB14 (growth factor receptor bound protein 14)
- RHOA (ras homolog family member A)
- SELENOP (selenoprotein P)
- FBN2 (fibrillin 2)
- ARHGAP29 (Rho GTPase activating protein 29)
- CLU (clusterin)
- HLA-DRA (major histocompatibility complex, class II, DR alpha)
- 1060P11.3
- CLEC11A (C-type lectin domain containing 11A)
- AKAP12 (A-kinase anchoring protein 12)
- WDR1 (WD repeat domain 1)
- IGKC (immunoglobulin kappa constant)
- CHD7 (chromodomain helicase DNA binding protein 7)
- RARRES1 (retinoic acid receptor responder 1)
- BLTP2 (bridge-like lipid transfer protein family member 2)
- MALT1 (MALT1 paracaspase)
- CST3 (cystatin C)
- AZU1 (azurocidin 1)
- DIRAS3 (DIRAS family GTPase 3)
- TSPAN8 (tetraspanin 8)
- PPFIBP1 (PPFIB scaffold protein 1)
- IRS2 (insulin receptor substrate 2)
- MS4A3 (membrane spanning 4-domains A3)
- NR4A2 (nuclear receptor subfamily 4 group A member 2)
- KRT18 (keratin 18)
- AKR1B1 (aldo-keto reductase family 1 member B)
- ACAT1 (acetyl-CoA acetyltransferase 1)
- NDRG1 (N-myc downstream regulated 1)
- SLC9D1 (solute carrier family 9 member D1)
- PLK2 (polo like kinase 2)
- GALNT1 (polypeptide N-acetylgalactosaminyltransferase 1)
- NNMT (nicotinamide N-methyltransferase)
- TPD52L1 (TPD52 like 1)
- CHMP6 (charged multivesicular body protein 6)

Decreased expression (36):
- AK4 (adenylate kinase 4)
- ATF3 (activating transcription factor 3)
- CRABP1 (cellular retinoic acid binding protein 1)
- CSRP2 (cysteine and glycine rich protein 2)
- CXCL14 (C-X-C motif chemokine ligand 14)
- DPP4 (dipeptidyl peptidase 4)
- FABP4 (fatty acid binding protein 4)
- GPM6B (glycoprotein M6B)
- IER5 (immediate early response 5)
- IFI16 (interferon gamma inducible protein 16)
- IFI6 (interferon alpha inducible protein 6)
- IFIT1 (interferon induced protein with tetratricopeptide repeats 1)
- IFIT3 (interferon induced protein with tetratricopeptide repeats 3)
- IGF2BP3 (insulin like growth factor 2 mRNA binding protein 3)
- ISG15 (ISG15 ubiquitin like modifier)
- ISG20 (interferon stimulated exonuclease gene 20)
- KHDC4 (KH domain containing 4, pre-mRNA splicing factor)
- LYPLA1 (lysophospholipase 1)
- MX1 (MX dynamin like GTPase 1)
- MX2 (MX dynamin like GTPase 2)
- OAS1 (2'-5'-oligoadenylate synthetase 1)
- OAS3 (2'-5'-oligoadenylate synthetase 3)
- OASL (2'-5'-oligoadenylate synthetase like)
- ORC1 (origin recognition complex subunit 1)
- PLAGL1 (PLAG1 like zinc finger 1)
- PLAU (plasminogen activator, urokinase)
- PLPP3 (phospholipid phosphatase 3)
- PROM1 (prominin 1)
- RBPMS (RNA binding protein, mRNA processing factor)
- RSAD2 (radical S-adenosyl methionine domain containing 2)
- SCUBE2 (signal peptide, CUB domain and EGF like domain containing 2)
- SPINK1 (serine peptidase inhibitor Kazal type 1)
- SPON2 (spondin 2)
- TMEM158 (transmembrane protein 158)
- TNFAIP6 (TNF alpha induced protein 6)
- TNFRSF21 (TNF receptor superfamily member 21)

Set: BRD-K51575138_TPCA-1_HA1E_24_h_0.04_um
